Organism: Homo sapiens
Source: Harmonizome dataset Tahoe Therapeutics Tahoe 100M Perturbation Atlas
Set type: drug perturbation
Association: gene-drug perturbation associations by differential expression of gene following drug perturbation
Measurement: gene expression by RNA-seq

Increased expression (100):
- THSD4 (thrombospondin type 1 domain containing 4)
- HSP90B1 (heat shock protein 90 beta family member 1)
- FAM13A (family with sequence similarity 13 member A)
- GRAMD1B (GRAM domain containing 1B)
- FNDC3B (fibronectin type III domain containing 3B)
- INTS6 (integrator complex subunit 6)
- ASPH (aspartate beta-hydroxylase)
- PDE4D (phosphodiesterase 4D)
- CEMIP (cell migration inducing hyaluronidase 1)
- KCNMA1 (potassium calcium-activated channel subfamily M alpha 1)
- HIVEP2 (HIVEP zinc finger 2)
- KMT2E (lysine methyltransferase 2E (inactive))
- ANKRD11 (ankyrin repeat domain 11)
- SMAD3 (SMAD family member 3)
- PDE8A (phosphodiesterase 8A)
- PITPNC1 (phosphatidylinositol transfer protein cytoplasmic 1)
- HSP90AA1 (heat shock protein 90 alpha family class A member 1)
- MACF1 (microtubule actin crosslinking factor 1)
- GRB10 (growth factor receptor bound protein 10)
- ANKRD37 (ankyrin repeat domain 37)
- NPAS2 (neuronal PAS domain protein 2)
- P4HA1 (prolyl 4-hydroxylase subunit alpha 1)
- PTPRM (protein tyrosine phosphatase receptor type M)
- PCBP2 (poly(rC) binding protein 2)
- IMMP2L (inner mitochondrial membrane peptidase subunit 2)
- P4HB (prolyl 4-hydroxylase subunit beta)
- PM20D1 (peptidase M20 domain containing 1)
- NDRG1 (N-myc downstream regulated 1)
- BRD2 (bromodomain containing 2)
- SEC61G (SEC61 translocon subunit gamma)
- ARRDC3 (arrestin domain containing 3)
- HYOU1 (hypoxia up-regulated 1)
- FHIP1A (FHF complex subunit HOOK interacting protein 1A)
- MSN (moesin)
- BCAR3 (BCAR3 adaptor protein, NSP family member)
- PDLIM5 (PDZ and LIM domain 5)
- MYOF (myoferlin)
- GBE1 (1,4-alpha-glucan branching enzyme 1)
- UBA6 (ubiquitin like modifier activating enzyme 6)
- HILPDA (hypoxia inducible lipid droplet associated)
- PTPRJ (protein tyrosine phosphatase receptor type J)
- RBPJ (recombination signal binding protein for immunoglobulin kappa J region)
- RNF145 (ring finger protein 145)
- UVRAG (UV radiation resistance associated)
- SLCO4A1 (solute carrier organic anion transporter family member 4A1)
- IGFBP3 (insulin like growth factor binding protein 3)
- ERRFI1 (ERBB receptor feedback inhibitor 1)
- MYH9 (myosin heavy chain 9)
- MCL1 (MCL1 apoptosis regulator, BCL2 family member)
- PABPC1 (poly(A) binding protein cytoplasmic 1)
- NFKB1 (nuclear factor kappa B subunit 1)
- ANXA1 (annexin A1)
- KDM6A (lysine demethylase 6A)
- DDIT4 (DNA damage inducible transcript 4)
- DYRK1A (dual specificity tyrosine phosphorylation regulated kinase 1A)
- HELZ (helicase with zinc finger)
- PDIA3 (protein disulfide isomerase family A member 3)
- KCMF1 (potassium channel modulatory factor 1)
- SLK (STE20 like kinase)
- NAMPT (nicotinamide phosphoribosyltransferase)
- AKAP13 (A-kinase anchoring protein 13)
- HSPA8 (heat shock protein family A (Hsp70) member 8)
- PDIA6 (protein disulfide isomerase family A member 6)
- CTBP2 (C-terminal binding protein 2)
- CEACAM6 (CEA cell adhesion molecule 6)
- NTSR1 (neurotensin receptor 1)
- RAB6A (RAB6A, member RAS oncogene family)
- SFPQ (splicing factor proline and glutamine rich)
- CAPZA2 (capping actin protein of muscle Z-line subunit alpha 2)
- TPD52 (tumor protein D52)
- VEGFC (vascular endothelial growth factor C)
- SCEL (sciellin)
- APLP2 (amyloid beta precursor like protein 2)
- EGLN3 (egl-9 family hypoxia inducible factor 3)
- ATP2B1 (ATPase plasma membrane Ca2+ transporting 1)
- HUWE1 (HECT, UBA and WWE domain containing E3 ubiquitin protein ligase 1)
- HOMER1 (homer scaffold protein 1)
- AKAP12 (A-kinase anchoring protein 12)
- TANC2 (tetratricopeptide repeat, ankyrin repeat and coiled-coil containing 2)
- LRP12 (LDL receptor related protein 12)
- IFI44L (interferon induced protein 44 like)
- WAC (WW domain containing adaptor with coiled-coil)
- GPHN (gephyrin)
- HSPA9 (heat shock protein family A (Hsp70) member 9)
- DTNA (dystrobrevin alpha)
- RAD51B (RAD51 paralog B)
- DNAJB11 (DnaJ heat shock protein family (Hsp40) member B11)
- ATF6 (activating transcription factor 6)
- MBNL1 (muscleblind like splicing regulator 1)
- ENO1 (enolase 1)
- PTK2 (protein tyrosine kinase 2)
- HNRNPA2B1 (heterogeneous nuclear ribonucleoprotein A2/B1)
- TTC3 (tetratricopeptide repeat domain 3)
- SMOC1 (SPARC related modular calcium binding 1)
- STC1 (stanniocalcin 1)
- GOLGA4 (golgin A4)
- RNF213 (ring finger protein 213)
- KTN1 (kinectin 1)
- PTMA (prothymosin alpha)
- STC2 (stanniocalcin 2)

Decreased expression (100):
- TXNRD1 (thioredoxin reductase 1)
- OSMR (oncostatin M receptor)
- ERO1A (endoplasmic reticulum oxidoreductase 1 alpha)
- GAPDH (glyceraldehyde-3-phosphate dehydrogenase)
- PTGS2 (prostaglandin-endoperoxide synthase 2)
- CAV1 (caveolin 1)
- LOC112694756 (uncharaterized LOC112694756)
- PATJ (PATJ crumbs cell polarity complex component)
- LAMC2 (laminin subunit gamma 2)
- TMSB10 (thymosin beta 10)
- ZBTB20 (zinc finger and BTB domain containing 20)
- TMTC2 (transmembrane O-mannosyltransferase targeting cadherins 2)
- ACTG1 (actin gamma 1)
- BLZF1 (basic leucine zipper nuclear factor 1)
- TPT1 (tumor protein, translationally-controlled 1)
- STAT1 (signal transducer and activator of transcription 1)
- HDLBP (high density lipoprotein binding protein)
- ARL6IP1 (ARL6 interacting reticulophagy regulator 1)
- GM2A (ganglioside GM2 activator)
- NPC1 (NPC intracellular cholesterol transporter 1)
- MKI67 (marker of proliferation Ki-67)
- AHNAK (AHNAK nucleoprotein)
- PGK1 (phosphoglycerate kinase 1)
- SOD2 (superoxide dismutase 2)
- MYL12A (myosin light chain 12A)
- MGAT4C (MGAT4 family member C)
- PPFIA1 (PPFI scaffold protein A1)
- EGR1 (early growth response 1)
- TES (testin LIM domain protein)
- MGST1 (microsomal glutathione S-transferase 1)
- H1-0 (H1.0 linker histone)
- SLC38A1 (solute carrier family 38 member 1)
- ANKLE2 (ankyrin repeat and LEM domain containing 2)
- LAMA4 (laminin subunit alpha 4)
- CAMTA1 (calmodulin binding transcription activator 1)
- ANKRD12 (ankyrin repeat domain 12)
- RPS24 (ribosomal protein S24)
- AKR1C1 (aldo-keto reductase family 1 member C1)
- BMAL2 (basic helix-loop-helix ARNT like 2)
- AGO2 (argonaute RISC catalytic component 2)
- KMT2A (lysine methyltransferase 2A)
- ARHGAP5 (Rho GTPase activating protein 5)
- TPTEP2-CSNK1E (TPTEP2-CSNK1E readthrough)
- RPL35A (ribosomal protein L35a)
- ITFG1 (integrin alpha FG-GAP repeat containing 1)
- KRT18 (keratin 18)
- EGFR (epidermal growth factor receptor)
- TKT (transketolase)
- LMO7 (LIM domain 7)
- S100A10 (S100 calcium binding protein A10)
- SRGAP1 (SLIT-ROBO Rho GTPase activating protein 1)
- SENP5 (SUMO specific peptidase 5)
- ARPC2 (actin related protein 2/3 complex subunit 2)
- HLA-B (major histocompatibility complex, class I, B)
- EIF1 (eukaryotic translation initiation factor 1)
- SCLT1 (sodium channel and clathrin linker 1)
- ZC3H11A (zinc finger CCCH-type containing 11A)
- MARF1 (meiosis regulator and mRNA stability factor 1)
- DSCAM (DS cell adhesion molecule)
- PJA2 (praja ring finger ubiquitin ligase 2)
- RPL34 (ribosomal protein L34)
- RAD21 (RAD21 cohesin complex component)
- RPL4 (ribosomal protein L4)
- RNF169 (ring finger protein 169)
- PHLDA1 (pleckstrin homology like domain family A member 1)
- RABGEF1 (RAB guanine nucleotide exchange factor 1)
- ANKRD10 (ankyrin repeat domain 10)
- ABLIM1 (actin binding LIM protein 1)
- KIAA1328 (KIAA1328)
- NGLY1 (N-glycanase 1)
- PERP (p53 apoptosis effector related to PMP22)
- S100A11 (S100 calcium binding protein A11)
- SCD (stearoyl-CoA desaturase)
- ARFGEF2 (ARF guanine nucleotide exchange factor 2)
- RAB27B (RAB27B, member RAS oncogene family)
- RAP2B (RAP2B, member of RAS oncogene family)
- SMIM14 (small integral membrane protein 14)
- SDC4 (syndecan 4)
- COXFA4L3 (cytochrome c oxidase associated subunit FA4L3)
- CD55 (CD55 molecule (Cromer blood group))
- RTN4 (reticulon 4)
- CANX (calnexin)
- ADAR (adenosine deaminase RNA specific)
- IER3 (immediate early response 3)
- ADGRF1 (adhesion G protein-coupled receptor F1)
- ZKSCAN1 (zinc finger with KRAB and SCAN domains 1)
- REL (REL proto-oncogene, NF-kB subunit)
- ARF1 (ARF GTPase 1)
- VCL (vinculin)
- SPRED2 (sprouty related EVH1 domain containing 2)
- BRWD3 (bromodomain and WD repeat domain containing 3)
- CCNI (cyclin I)
- KDM5A (lysine demethylase 5A)
- CBL (Cbl proto-oncogene)
- NDE1 (nudE neurodevelopment protein 1)
- FTH1 (ferritin heavy chain 1)
- GPATCH2L (G-patch domain containing 2 like)
- AFF4 (ALF transcription elongation factor 4)
- CEACAM5 (CEA cell adhesion molecule 5)
- ACTR2 (actin related protein 2)

Set: Lipoic acid_NCI-H1573
Lipoic acid perturbation in NCI-H1573 cell line (Tahoe Therapeutics)
